Organism: Homo sapiens
Source: Harmonizome dataset NIBR DRUG-seq U2OS MoA Box Gene Expression Profiles
Set type: drug perturbation
Association: gene-drug perturbation associations by differential expression of gene following drug perturbation
Measurement: gene expression by RNA-seq

Increased expression (12):
APRT, RPL12, CSNK2B, ROMO1, NBEAL1, SLC25A6, COX5B, CDC20, ANXA2, RACK1, COX4I1, RNF181

Set: AC-55-CK61_0.01uM
Dose=0.01uM, (2E,6E)-2,6-bis(4-hydroxy-3-methoxybenzylidene)cyclohexanone, Antiinflammatory Drugs;ABCG2) Inhibitors;Breast Cancer-Resistant Protein (BCRP;TNF Expression Inhibitors targeting ABCG2 (Novartis, 1550234)
Link: https://pubchem.ncbi.nlm.nih.gov/compound/1550234
